Set: STXBP2
Species: Homo sapiens
Database: Harmonizome dataset LINCS L1000 CMAP CRISPR Knockout Consensus Signatures
Description: syntaxin binding protein 2. This gene encodes a member of the STXBP/unc-18/SEC1 family. The encoded protein is involved in intracellular trafficking, control of SNARE (soluble NSF attachment protein receptor) complex assembly, and the release of cytotoxic granules by natural killer cells. Mutations in this gene are associated with familial hemophagocytic lymphohistiocytosis. Alternatively spliced transcript variants encoding different isoforms have been noted for this gene. [provided by RefSeq, Jan 2013] (NCBI Entrez Gene Database, 6813)
Link: https://ncbi.nlm.nih.gov/gene/6813
Set type: gene perturbation
Association: gene-gene associations by differential expression of gene A following perturbation of gene B
Measurement: gene expression by L1000 assay

Increased expression (250):
GAPDH, LTF, PAK1, NUSAP1, HBB, ZDHHC6, CSRP3, LTBP1, RNASE2, USP7, KIF20A, IKBKE, CCNA2, NRN1, TYRP1, NTS, PSRC1, LRIG1, ELANE, CHI3L2, SIRT3, DLGAP5, ADI1, RPS5, ACP6,
GCA, PRKCA, DPYSL3, BCL11A, DCXR, PTPRZ1, PGD, OIP5, TAL1, SNX11, CETN2, PI3, MS4A3, LTA4H, CLNS1A, BIRC5, FCER1A, ANP32E, KIF15, GSTA4, MPO, GPM6B, CLC, CHI3L1, HYOU1,
KRT15, CHEK2, ASH2L, ALDH3A2, HMBS, WIF1, SORL1, NEBL, PCYOX1L, H1-0, AUTS2, CYFIP1, NEK2, IMPA2, SLC16A1, PRKD3, ENO2, FABP7, MBOAT2, SVIL, PLPBP, PRKDC, ANOS1, MAP3K5, CENPF,
PPP1CB, HAUS4, S100A8, TMSB15A, AQP4, PSIP1, PPP3CB, UNC13B, SPINT2, LMNB1, PBX1, INSIG1, LMO3, SRSF1, LRBA, HMMR, GALNT10, HPF1, HPGD, MICAL2, ANO10, NELL2, ELOVL6, SULT1B1, NRGN,
PRTN3, XPO7, CNN3, POLE2, SFRP1, TREM1, ATRAID, CPA3, ADGRE1, PER3, RFC5, GSAP, MYB, EIF2AK2, FOCAD, ABLIM1, RAD23B, TRMT5, MANSC1, CDK5R1, NTRK2, DPYD, PRKAG1, BUB1, ERH,
PRDX2, SERPINA3, FOXJ2, RPA3, PACSIN3, DET1, EXTL2, ARID4A, SLC25A15, KIF4A, CADM1, LANCL1, SEPHS1, NCOA1, NQO2, SFTPD, DEPDC1, RHOT1, LY6D, STEAP1, VIPR1, SPC25, NUDT21, SLC5A6, PIP4K2B,
MYBPC1, NUCKS1, CASC3, KIF1B, DNAJC9, CDCA3, THYN1, SPINK5, TDP1, WNT5A, SFTPA2, TMEM158, ACTL6A, PRPSAP2, AZU1, CDH3, COPS7A, ASF1B, IFT52, AKAP7, KRCC1, CADPS2, PHB2, BCLAF1, SLC26A2,
GIMAP4, ZBED8, ALG8, PEX11A, GRIA2, SUB1, RPA2, EREG, S100A7, SERBP1, SPTSSA, BCL2A1, CRISP3, SRPRA, B3GNT1, SAXO6, SMC2, IDH2, GNPAT, PTTG1, SNCA, LRRC17, TSPYL4, PSMB3, PLN,
VSNL1, GET1, HSDL2, TPX2, CLEC5A, SLC25A37, CPOX, VBP1, ACP3, PRAME, POU4F1, HMGB3, DHRS3, GLO1, GPD1L, KIFAP3, APPL1, RPRD1A, OXCT1, CCNF, RMI1, SLC25A12, ANG, NEIL3, MRPS16,
EAPP, SCGB1A1, TMOD1, GINS2, LAPTM5, UQCRC2, ATP8A1, TIA1, ME2, TARDBP, ADCY2, AURKB, DNMT3A, TRDMT1, SMCO4, PDP1, RNASEH2A, GALNT12, OCRL, DDHD2, DIRAS3, TAF15, CDCA4, VCAN, FAM20B

Decreased expression (249):
HSPA1A, MGLL, APOD, IFI27, LAMB1, IER5, GADD45A, ASS1, TFPI2, PLK2, SLC38A1, PEG10, CRYAB, PLAAT3, HSPB8, INAVA, SNAI2, UCP2, DUSP5, H2BC5, FTH1, CDKN1A, HMOX1, DNAJC12, TFPI,
MXRA5, CFB, HSPA6, MMP1, SPON2, ZNF91, RRAGC, L1CAM, RAMP1, TMEM176B, IFIT1, GPX3, SPINK1, CLEC3B, PERP, ANXA4, MVP, COL4A2, GNAS, QPRT, H1-2, PLIN2, ARHGAP29, ITIH5, AMOTL2,
BRD4, IPO13, LY6E, AMDHD2, AKR1B1, CTSD, TGFBI, AMIGO2, NVL, CASP10, ISG15, SLC2A6, IL6, TNFRSF10B, ADAMTS1, H2BC12, ATF3, OLFML2A, SLC20A1, S100A11, HSPA2, SMAD7, PLXNB2, TGFA, IFIT3,
COL1A1, EFNA1, POLG2, RND3, SPATS2L, NOTCH1, HIP1R, RPS27L, IGF1R, LITAF, OSBPL10, AKR1C1, DYNLL1, TICAM1, MX1, AHR, SOX4, CA12, RBM47, PROM1, AREG, ANGPTL2, AKR1C2, MCOLN1, CXCL1,
TNFRSF21, NEU1, KRT14, AGRN, RTN2, COL15A1, TAP1, RGS16, JUP, COL6A2, NPDC1, RBPMS, IFI6, RAB9A, C2, SPATA20, DPP4, DEFB1, PELI1, KRT17, CTSA, ACKR3, SOWAHC, CCNG2, FGB,
AKR1C3, IGF2R, BCL3, PLAAT4, CYBA, TNFSF10, FN1, DHRS2, MYRF, HSPB1, IRF7, DNAJB2, SST, TRIP6, PXDC1, SLC4A2, TSC22D2, PDGFRA, ANKRD11, ADIRF, PMAIP1, PTK2B, REG1A, MAP7D1, FXYD2,
CLEC2B, INHBB, BASP1, PLOD3, KCNK1, PRSS23, ECM1, PPP1R14B, SQSTM1, NXN, TCIRG1, MBL2, USP3, DAB2, ITM2C, SCGB1D2, ELF4, ANGPTL4, KLF6, PCDH17, DKK1, RELN, FBLN2, CXCL10, TIMM22,
PARP12, WSB1, SLC38A2, NOTCH2NLA, FOXD1, KRT8, TGFB1, CTSK, KCNJ16, MAST4, PLXNA1, CARD10, TAX1BP3, CCN2, HSPA8, TRIM8, NID2, KRT19, MX2, SCN3A, PLD3, LGALS3BP, MYC, IKZF1, TM9SF3,
SGCE, GLRX, OSBPL3, PABPC4, ADGRG2, WASL, TARS1, ZMAT3, FNDC3B, IRF1, PLEKHM1, MYO1B, UPP1, GRN, FHL2, RNASE1, GNG11, TIPARP, CHPF2, EIF5B, PICALM, BTG1, PTGER4, NPY1R, NFKBIA,
SKIC2, DDX21, ARMCX3, COL4A1, G0S2, CLCN7, H2AC6, CPM, PLXND1, MUC4, MXD4, EVA1B, CTSC, MAP1LC3B, CRK, FKBP11, GRINA, FAM110B, RUNX3, TUFT1, ARID5B, CHAC1, SAMD4A, MINK1
